# CC-04-WK34_1uM

Organism: Homo sapiens
Source: Harmonizome dataset NIBR DRUG-seq U2OS MoA Box Gene Expression Profiles
Set type: drug perturbation
Association: gene-drug perturbation associations by differential expression of gene following drug perturbation
Measurement: gene expression by RNA-seq

Dose=1uM, Brompheniramine, Histamine Receptor Antagonists targeting HRH1 (Novartis, 6834)

Increased expression (27):
RFESD, SERP1, FOXP2, IAH1, CREB5, AMMECR1L, HELZ2, RAD51C, BAALC, CES2, UCK2, STX5, ZNHIT2, CACHD1, TUG1, TTC7B, AGAP4, MSH2, CDK12, GPR153, NDFIP2, RAMP3, ILKAP, SLC12A9, SPIDR,
S1PR3, ZNF582

Decreased expression (3237):
POLR2F NONO PDXK NDUFS3 CD151 EEF1D CTSL FLOT1 CRYAB CUTA COL1A1 ARPC2 ATP5MG PCBP2 HNRNPC RPL23A HNRNPA1 COPS6 ARPC1B COA1 THY1 LAMP1 CPNE1 WDR1 IL18
CCT4 FSCN1 CCDC167 RBP1 TIMCC PRPF31 HSD17B10 RABAC1 PSMB7 FDFT1 RPP21 STOML2 POLR2E BLVRB CCNE1 COX14 PTRHD1 MTLN POLR2H ATRAID SH3D19 ATP5F1E TXNDC5 CSDE1 EIF3L
C19orf53 RPS6 MRPS21 ERP29 TMEM106C BABAM1 RPL39 PFDN2 SERPINE1 CDC42 ANP32B BLOC1S1 FEN1 TPM2 SF3B2 CTSC MICOS10 NDUFA8 NSUN5 ARF3 COMMD5 POLR2G PSMG2 BCL2L12 RUVBL2
KHDRBS1 RPL35A NDUFS8 EIF4A3 PQBP1 ANAPC15 CALM2 FIBP RPL6 ARPC1A STARD7 PNKD PPP1R13L VDAC1 SERPINB6 SNRNP200 IDH3B CKS1B ZNF749 MAPK1IP1L CPA4 ST13 UBE2L3 CCT6A MRPL43
NDUFB4 SDHAF2 ADD1 PRDX2 COXFA4 CSNK1D RNASEH1 MRPL36 YKT6 DNAJC9 ZCCHC17 C1orf122 SDR39U1 MPST OXLD1 SVIP LBHD1 PPIF CANT1 SF1 NOL12 FASTKD4 SRI PSMA1 PFKP
APLP2 MCL1 COMMD6 TUBA1A AHSA1 SURF1 TSEN34 UFM1 SF3A3 COL4A2 RNF7 PARK7 ACOT2 PSMD9 COPRS CCN2 MYL12A RHOC RNPEP IER3 PA2G4 IFITM3 BEST1 SELENOW HSP90AA1
TMED10 POP5 GID8 KDM5B NME1-NME2 ATF4 CTNNA1 TBCD ANXA7 CDK2AP2 TAF10 METTL26 PYCR1 PCMT1 CLNS1A CCT2 EDARADD NDUFC2 HSP90B1 AP1S1 GNAI2 CCNL2 CARD19 OAZ2 CPSF4
SUPT5H EXOSC7 NACA DDB2 SURF4 PLAUR ATP5IF1 UBE2F YDJC HNRNPUL1 PPA1 RBM42 RXYLT1 CPSF1 TCF25 TIMMDC1 HSPE1 CENPN SRSF7 MRPS15 TCP1 CYB5A GTF3A GADD45B MAP4
ERH DYNLT1 MRPS25 AHCYL1 AUP1 TAF6 AMIGO2 GSTM4 ZNF302 PDLIM4 MYL9 SCO2 GDE1 ATP5PB PMM1 LSM5 PSMB2 SPG21 EMC4 RPL22 CYB5R3 BCAP31 DMKN KIF22 C9orf78
MRPL17 DCTPP1 TKT DERL1 MCRS1 SF3B3 MRPL34 EI24 PPIB APOLD1 SUN3 PTBP1 SERF2 QSOX1 PRMT2 FHOD1 TAF13 SLC1A5 PGP MTHFD1L TOP2A EIF2S3 CALM1 SAR1A CNN2
PPP1R18 SHISA5 RNF5 ATP6V0E1 A1BG SLC38A2 TAF9 PI4KA ARHGEF40 C1orf198 PEPD MED19 ACADVL MCM6 PSMD7 HMGB2 GPATCH4 BUD23 MRPS14 YBX3 BABAM2 UBAP1 SET OLA1 STMP1
BRD7 AIG1 RHOBTB3 CIRBP CYCS NDUFS4 SEM1 ILK RPN1 WASF2 RAD23A DCAF7 ISCU CORO7-PAM16 MCAM SAP30BP MRPL40 ZNRD2 VOPP1 CXCL14 DAG1 XRN2 GPRC5A POLE4 FST
CDC34 NECTIN2 STK25 SEPTIN2 SAV1 PRPF8 FUCA2 SARAF CRELD2 FLII TCP11L1 NAXE PTMS PTCD1 CIAO2B TIMM23 CHTOP REPIN1 YTHDF1 POLR3K HNRNPA3 SRSF5 BMS1 EVA1A BCL7C
HCFC1R1 FKBP3 GINS2 ERI3 EHD4 INTS10 TUBA3C UROD MRGBP DENR FN1 TXNRD2 GAR1 YWHAB HINT2 PHLDA2 TIMM50 DDX1 SRRT BOD1 HAPLN1 MRPL58 NTHL1 CZIB TFRC
MRPS9 LEPROTL1 PIH1D1 E4F1 XAGE1A PIMREG PSMA4 SREBF1 AMPD2 DDX17 RHOF ARPC5 ATP5ME REXO2 ZNF207 BZW2 MRPL55 ERG28 RNASE7 POLA2 C5orf46 ZDHHC4 FRMD6 INTS11 CARHSP1
BOLA3 MYL6B DNAJC1 LRRC59 ZNF90 PDCD7 CNDP2 RTN4 STARD3NL NHP2 C14orf119 TRAPPC4 TALDO1 CAPZB FKBP2 COX5B DMAC2 MAST4 SLC12A7 MAP1B TMEM205 AK5 SMTN XPO6 GPN1
MCM5 MIMS2 POMP PFN2 TRAPPC2L MAP2K2 TSPAN5 NEK6 CHURC1-FNTB YIF1B EPHA2 PAICS FADD TMEM208 CISD1 MRPL16 FAM177A1 RAB24 SUCLG1 GLO1 CKLF GLRX3 CLPP POLR1B LUC7L
SYNGR2 LAPTM4B CD99 CHST12 ACOT1 HP1BP3 CAV1 SSR3 MCM7 DPH3 PLEKHJ1 HNRNPD LYRM4 CBX3 CNOT1 IRF2BP2 TMEM97 LMNB2 SMAD3 JOSD1 ZNF598 ACIN1 HSPBP1 HSPA5 AKIRIN1
DHX40 DUS1L STAU1 B2M TAF7 ACO2 DDX39B KRT75 BUB3 PGM1 IGFBP6 RAB11A AAMP PXMP2 CD59 U2AF2 TMED2 UBAP2L ASAH1 NPLOC4 NSD2 BLCAP JMJD6 MFAP1 ADSL
ESYT1 CDC16 ALDH9A1 MRPS2 DAZAP1 MTA3 UQCR10 AP3D1 MRPL10 UQCR11 HJURP ZDHHC3 NDUFS7 VEGFB TRIO ARL16 VAT1 PRRC2B WASHC2A MRPL46 RBIS MAGEA11 EZR GADD45GIP1 ITGA3
ADGRE5 NBDY PEBP1 RSL1D1 RBMX TRIP6 CUL4A PES1 RBM6 MT2A AIMP2 CBX7 TINAGL1 APLP1 SSR1 ACBD6 MICA SRRD ARFGAP1 RPL21 SNRPA1 OVCA2 BCAT2 TMEM179B C11orf24
RPUSD3 SNRPD3 NOLC1 PINK1 MTMR14 DAXX IPO9 VAPB MDH1 FASN KCTD20 CLTC PIF1 TMEM14B HERC2 ZNF32 PLXNB2 ERCC1 FAHD2A SLC25A21 NUDT2 DNAJB12 LRR1 MRPL13 MRPS23
COX17 E2F4 EIF4EBP2 INTS1 TMEM101 CSNK1E MFGE8 ACTN4 SFT2D1 HNRNPU ERCC3 ELOC SFPQ NSMCE1 THOC6 SIGMAR1 PPME1 PSMC4 ABHD12 NUDT15 NDUFV3 PROSER2 PPP1R16A PACSIN3 TMX2
TSEN15 TTC1 BCL7B P4HB CDIPT ATP5PF COPA ENSA CCNQ SPPL2A PDK2 MANBAL VPS35 GABARAPL2 TLNRD1 TFIP11 CRIP2 DAZAP2 SLC39A1 ITM2B WDR82 ZNF580 BAIAP2L1 MED6 DHRS4
ANXA6 PITPNA COQ9 NME3 CCM2 YME1L1 GSTO2 GRSF1 SMARCA4 HDAC3 PRDX4 SRSF1 MAX TBC1D1 WDR33 CEBPG SPATS2 CSRP1 CYBC1 KIF3B PKIG SEPHS1 KCNMA1 PARVA UQCRC2
SUPT16H RBM14-RBM4 URGCP-MRPS24 DDX19A RAB5C DPF2 MFF ELAVL1 RASA4B CDK5RAP1 CDV3 TSG101 FAM168B ITGB1BP1 EMC3 RNASEH2A TRIM16 POM121 LOXL4 DDX56 EXOSC1 TCEA2 GNPAT RAB43 THOP1
PURB NOP16 MRPL18 RAB3GAP1 GNPDA1 C8orf33 TNIP2 SEC14L1 RTCB CACYBP DBNL LUC7L3 AATF PAFAH1B2 MAGEA12 RPL12 BMP4 CDK11A PXDN LRRC8A ZCCHC24 FLNB GLB1 PRR14 RP9
CRABP2 GLRX5 TMUB2 AURKA FRMD8 MUSK CHLSN DKC1 COX7B TPD52L2 PRCC SRP68 TLE5 PSMD11 MED24 NOSIP EXT2 RAB31 UBE2V2 CSK COQ4 DHX38 SKA2 GINS4 ACAA2
LARP1 IFT52 LASP1 ELOVL1 GNA12 MEPCE LSR TMEM25 ARPP19 MPZL1 KIAA0930 SLTM ZCCHC3 MAPKAPK3 ASL MBOAT2 MAPK1 STAMBP GTF2A2 CGGBP1 RPL34 NDRG1 PARP1 EMC8 TMEM248
NOMO2 COASY LACTB ECSIT MAGI1 LRRC14 PARP2 TXNL4B METRN NELFB LPIN1 MICAL2 CDC45 TRMU PIAS3 JTB COPZ1 MRC2 PRKRA NQO1 EDN2 MAP1LC3B2 CIAPIN1 CAMK1 KIF5B
TRAIP LLPH RPL15 KANK2 DHX15 DDB1 VCP CENPF DERL2 PYURF DDX49 UBE2V1 OSTC HDDC2 WFS1 SIKE1 GPT2 PPP1R35 RCC1 SFXN3 SCAF1 FUOM AKIP1 TMEM167A PABPC4
POMGNT2 TTF2 RILPL2 SNRPB2 SUN2 VPS25 DSTN IKBKG TUBGCP2 SFTPA2 PTRH2 CACNA1A RPN2 CCDC80 CSTB MID1IP1 ANXA10 PLPP2 RAB7A MRPL54 CAMK2N1 GUCD1 GTPBP6 ECI2 CCDC85C
HMOX2 NDUFAB1 NUP98 RRAGA MMACHC ITGB5 USP39 EXOC5 CNFN PDCD6IP NDUFC1 DYNLL1 JUN SERPINH1 FOXD1 NLE1 GOLM1 CYB5B PSMB8 P3H4 ALOX5 KLHDC4 DTD1 SWI5 NDUFB9
DDX27 DLST ABCD4 DNLZ RFC2 LITAF CYREN SS18 SNU13 COPS3 SRFBP1 NAA40 BEX3 NDRG3 POP7 SH3GL1 KLK6 ASPSCR1 WDR54 RNF138 C1orf53 SPCS3 SLBP C15orf61 IER5
FBXO7 ENDOV HAGHL MCRIP1 FUNDC2 KCNN4 SOAT1 MANF NPRL3 TSPAN31 ATN1 ITGA5 KCMF1 NME6 SGCB NDUFA1 NOL9 THAP4 MOV10 TPI1 SMIM10L1 PTK7 CCDC137 BID HPS4
RAB8A SUGP2 RPS21 WDR5 HMGCS1 NACA2 VPS29 MAP3K4 CAMTA1 EIF2B5 MAGEF1 FBLN1 MESD TSPAN4 ANKRD40 FARSA ATIC TP53I3 ARL8A TIMP3 HADHB BSG JOSD2 RPLP2 RRP1B
EGFL7 NCAM1 TPST1 TARBP2 ABCF1 IGF2R AHNAK2 RASSF7 PSME4 CHMP1A ASB6 PPID BAG1 CLU CASP3 TOR1AIP2 BCS1L BCL2L1 DEXI EMILIN2 BRD2 HAPLN3 ZFPL1 LHPP GRB2
RER1 C1D MCM4 TGOLN2 RUFY1 FBXW5 CHMP6 CMTM7 ARPC3 SAT2 MAGEA1 LIN7C SNRPF PLEKHO1 CHCHD6 MYC MALSU1 SPSB3 PPT1 PSMD8 MED8 NREP CDC6 RAB1B VAMP3
VDAC3 PLEKHG3 SEMA7A SLC35B1 TP53 SLC2A4RG ARHGEF39 MVB12A ARL8B CCHCR1 ACTR3 CHMP4B MRPS26 SDF4 SCRIB PSPH PIEZO1 TAGLN POMGNT1 SLC2A1 POLR2J3 ARVCF LPCAT4 MRPL45 FBXL15
B4GALT5 MRPS33 KIF23 E2F1 PACSIN2 MAP2K3 HNRNPH1 ADNP POLD1 WBP11 LMF2 COL16A1 EIF4A2 PRR11 MGAT4B EID2 ATP6AP1 PRKAR2A PCNA OGFR CDK5RAP3 UBE2K CD70 IFT43 ETFA
HNRNPR CFAP20 DENND5A TMED1 DHCR7 MRPL15 RAPGEF1 EGLN2 THOC5 FIBCD1 TOR1B CTSB PAGE2 DYRK4 ZNF706 MED15 SUB1 ADIPOR2 CNPY2 BLVRA ASF1B CLMB DHRS2 RACGAP1 NRBP1
PTCD3 PCBP4 POLE LYPLA2 TRIM44 WDR45B PCSK7 CSTF1 RPL19 MRM2 PSME2 NAGK TLK2 ZDHHC12 SAP130 PHC2 ESD CBFB RBMS1 TMEM214 BCKDK KLHL36 OCIAD1 CBR1 PDIA3
MAPKAP1 NISCH GEMIN6 EMC9 DMAP1 RXRB ETFB SMARCD2 CNBP PDIA6 CHRAC1 RPS10-NUDT3 ROGDI PMF1-BGLAP MPV17 CD9 PEX19 CD63 DNAJC7 SYNGR3 PPY CINP C19orf81 PNMA1 FKBP1C
HDGF ZNF581 PLOD3 EXOSC5 GOT2 SUMO2 ACD VDAC2 SLIRP LSM14A HLA-E CSKMT SGPL1 GLIPR2 TMEM138 UCP2 TWSG1 RPL30 CCDC107 ACTL6A PAPSS1 TEX261 RFNG EEF1AKMT4 WBP2
VPS51 SACK1D GSK3B BCAS4 KIFC1 TTC17 LRRC42 MTCH2 MKI67 HMGN3 PRKDC MRPL37 EXOSC6 NMU DUS2 HTATIP2 NAA50 PIGBOS1 PTPMT1 TMCO1 PCIF1 S100A4 NAA60 CELF1 IGF1R
TNFAIP1 HDAC2 PJA1 FOSL2 DPH7 SMYD2 NIT1 EIF1 RPS6KB2 RDH11 SOAT2 UBXN6 EXOSC4 TRAPPC6A CCT8 ALDH18A1 HDAC7 TRRAP MRPL41 HAUS7 BRD4 TMEM115 TSPO CWC15 PIM3
TM2D3 SNAPC1 IRF3 CCND3 PLCD3 ARMC10 NOC4L SDC2 ACTR10 TGIF1 FAM91A1 WRNIP1 PGAM5 SPATA33 TRABD MRPL44 CBX5 ISG20L2 MMAB RAB1A TMEM134 SERTAD1 PRPSAP1 PRMT5 RMND5B
PTGES3L-AARSD1 ZNF185 HDAC1 CHD1L GTF2H1 FBXO9 EIF2B2 MTHFD2L KIF20A PLK2 FANCA TMEM126A SHMT1 GNS EXOSC2 COQ6 ARHGAP1 MT1X BCL2L2-PABPN1 LRRFIP1 NDUFA2 CMBL SCAMP2 SYPL1 CLPTM1
HSPA14 FAM111A POLDIP3 SEPTIN11 ZWINT STEAP3 SLC35D2 XPO5 BUB1B PINX1 NUP85 NDUFAF2 ATP6V1E1 PISD YWHAG UBE2T HMCES MSANTD3 RNF34 SLC35A4 CDC25B ARFIP2 CNN1 LONP1 LIMK2
ZBTB5 MYO19 PUS1 GORASP2 TNFSF9 GIPC1 SAP18 DTYMK TOMM20 RAI14 NPDC1 HMG20B B4GALT1 ZMYM4 WDR73 COMMD4 SMCO4 RPL23 MBLAC1 HDGFL3 PNPO RPAIN NCAPD3 SNAPIN THAP7
YRDC AGPAT2 ZC3H11A MANEAL PLCXD1 CENPO GNPTG MED16 IPO5 EIF4B RFLNB SNAP29 RRM1 SLC7A5 COPS7A ARL6IP1 SNUPN HOMER3 MPC1 DUSP11 QPRT RAD23B KCNG1 PRPF38A IGBP1
PPP4R1 CETN2 SELENOF SNRPE LONP2 TRIB3 PLIN4 ATP1B1 CLEC11A LTBR ARL4C WRAP73 DPH2 SYNCRIP FAM50A ATP5MC1 PRNP ING5 NECAP2 ELP6 DMAC2L BYSL SELENOO TP53I11 ADAMTS12
SERTAD3 RBM28 NOC2L GNB1 TRMT112 GTPBP3 ZNHIT1 MRFAP1L1 RNF41 MIOS HEXIM1 NMT1 DPYSL3 AP1B1 ATP5PD AK1 SPATS2L MRPL23 DEK TPM1 ATRX PRDX5 EMP2 PGK1 JMJD8
P3H3 EIF2AK2 COX6B1 CHMP7 SPA17 SLC29A1 MAP1S SLC25A19 ANP32A SYNJ2 ELAC2 LSM1 TMEM167B SIRT7 TMSB10 L1CAM L2HGDH LMCD1 IST1 URI1 PLEK2 ZDHHC2 UQCRHL CCNB1IP1 MRPL53
ATP5MC3 DOK7 MICALL2 HGS ABHD16A OTUD5 PDZD11 COMTD1 COPS8 VGF TCF7L1 MAGED1 DHCR24 USP1 ANTXR1 DUSP14 TIMM9 C12orf75 COL6A2 NCS1 TIAL1 RABL6 TM4SF1 HADH TSTD1
PPP2CB CMC2 PTPRA SELENON PRMT1 MAPK14 CREB1 YY1 DNAJC8 TUBB2B JAGN1 CISD3 UBE2E3 SNX11 FAHD2B G3BP1 SFSWAP AP4M1 DCUN1D5 PTPRN PPP1CA UBB SFXN1 NDUFS1 CDC42EP3
TRMT2A MVK POLR1D NRM IGFBP7 SLC20A1 PCSK1N PFKL TNFRSF10B SLC5A6 CALD1 BIN3 PSMD14 HEBP1 WDR26 TRAPPC1 MPC2 ERO1A MVD COMMD3 RAD9A SLX1B IL10RB PRR13 HYOU1
TIMM17A PAPOLA TMEM230 PTPN1 HOXC9 PITPNM1 USP25 MCUR1 FIP1L1 LRRC41 SH3BP4 FAM120B RPL26L1 COPE OTUB1 MSL1 ZFYVE19 CORO1C COX15 PHLDB1 SLC39A14 FKBP9 PPHLN1 BIRC2 SYNPO
SUPT6H PRC1 GRK6 ARF4 MTFP1 SEC61B UNC119B APEX1 RCAN2 ZCRB1 TMEM255B CCDC24 MAP1LC3B MAP3K20 RPS4X TPGS1 PXMP4 COX7A2L NDUFA12 ELP5 WDR74 DLGAP5 MSRB2 RPL38 ABCF3
NEIL2 RPL8 RAB10 SPAG5 C11orf68 DNM1L BRD3OS VMA12 LTAP1 AIFM2 PLCD1 TRPM2 EFR3A CDT1 MAFG NOL7 PPP1R11 VPS72 ELOA MCFD2 TZMP1 TSPAN3 PELP1 PEMT HIF1AN
PDHB PLK1 ZC3H14 UNKL SVBP HEBP2 RECQL4 GPM6A CIAO2A POLR2L RPL39L TRIM58 CCDC50 ANKRD39 JMJD7-PLA2G4B FAU RPS7 TEAD4 RPS12 RTF1 MRAS PDIA4 CTSV ADAM9 VPS33A
TBC1D9B TPM4 ENC1 PRKCSH OTULIN POGK PCGF1 PSMA3 LDLRAP1 PAQR4 FANCG HDAC5 CDC42SE1 CTSD CEP78 LAMTOR5 CUX1 PKN1 PIP4K2C DENND10 PPP3CA ALKBH5 PCNX4 MRPL30 GATC
BCKDHA BAZ1B KRTCAP2 ALDH16A1 AKT1 METTL21A TAX1BP1 OXSR1 SOX12 NR2F6 MROH1 CDK16 ITM2C GART SDF2L1 DR1 LOC102724023 GNB1L CCDC43 GIT1 TOP1MT SPNS1 GATAD1 LEPROT JADE1
VAMP2 TMEM185B CHD4 UQCRB PARD6G DST REX1BD TMEM69 PTOV1 CAMK2G MIEF2 DCTD SLC41A3 S100PBP ZC3HAV1 KHSRP COA5 WDR45 PPIL2 GNAS LIX1L YWHAZ NDUFS6 RABL2B RNF166
ARC ATP6V1G1 DDX39A IWS1 MGME1 EXOC7 TMEM14A POLD4 CEP76 SREBF2 CYFIP1 KAT5 SLC6A8 TTC31 RRP12 OST4 ACTR2 ACTR1B CD81 XPC CYB561D2 FAM174C CKAP2L CCDC124 SERPING1
EHBP1L1 NECAB3 MFAP5 FAF2 TCEAL2 HERPUD1 MKNK2 EIF5AL1 SLC25A38 RPS13 ZWILCH CCDC3 NCOR1 YWHAH STAT3 ACOT9 USP36 COL12A1 PKNOX1 WNT11 MRPL35 MAP2K1 SMPD1 MGAT5 UBE2L5
R3HCC1 CDK1 VARS2 TCEAL4 NPC2 PHAX BRK1 SON HMGCL ACAA1 GOSR2 SLC33A2 COG4 SURF6 LETM1 CCDC51 TMEM50A PHKG2 SRGAP2 RCN1 MAEA SMIM20 PNKP ACSS2 C15orf40
BLMH CHTF18 SCHIP1 SPECC1L CNPPD1 TMEM132A SRSF4 RAB35 MRPL47 NFRKB DALRD3 TAPBP TAF8 SEH1L MYO10 SUPT7L XPO1 TAX1BP3 TTL ANKRD52 UBAP2 NFATC2IP SLC25A15 STX4 NDUFB10
TMEM184A MOSPD3 RTL8A SULT1A4 CALR DOLPP1 ACSL3 MRFAP1 IDH2 TMEM222 GFM2 NDN LAGE3 ITGB3BP TOR1A SYDE1 EIF2AK4 PELO SNX1 GSK3A KRT10 MSMO1 TECR RPL36AL WWC1
SLC39A9 MED13 ZNF395 FRMD5 RNF4 NUDT4 BANF1 NUTF2 POLR1E CHID1 BOK XTBD1 SLC31A1 ERLIN1 TNNT2 DPCD STAT6 THRB DNAJC5 DRC4 GAS2L1 DCBLD1 GLRX ZFYVE26 MMS19
KCTD15 GTF3C6 AKAP8 HIKESHI AMOTL1 KRTAP2-3 RNMT DCPS NT5C2 RPS8 SH3GLB1 TIPE1 QTGAL ATG3 ATPAF2 PRKRIP1 TXNDC12 RPL32 LIMS1 CDKN2C CDK6 UBE2G2 CMAS GM2A CFDP1
FAAP100 POLR3C ATL3 EIF3I MUS81 MIA3 MYL2 MXD4 APH1A CHPF GDI1 CDK5 ENTPD4 CDYL SPATC1L ALDH3A2 MMADHC ARF6 NCOA5 HSD17B4 TSPAN9 CHD3 CDCA2 SAMD11 CRK
TRMT5 COQ5 LDLR FLAD1 ALDH1B1 GALNS MON1B AEBP1 RRAS GPAT4 TNRC18 SOX4 ACTG1 TMEM11 SPHK1 SNRPD2 PTPN18 NFIB G3BP2 IRF2BPL C6orf136 TEX10 PARL TP53RK CERS2
CNOT9 SPTBN1 ZNRF1 LRRC75A TWF1 MOB2 UGDH ARID1A TUBB DNAJC11 GNL3L AKT3 S100A13 BBC3 GTF3C2 MLST8 CDK2 SMUG1 KRT8 IFNAR1 RPL36 GNA11 DPY19L1 PCNP PAIP2
GJD3 RSL24D1 GPKOW ISCA2 GSPT1 IDH3G VEZF1 TUBA1B UGP2 ASPHD2 NAT10 ZNF410 STK17A ANKRD54 SMC4 GFER FOXJ2 AXIN1 FAM229B RPUSD1 AAK1 TEDC1 PNMA6A EMC10 FAM114A1
BHLHE40 RPS5 AIMP1 RCE1 ARID5A NFE2L1 UBE2D2 DVL2 CCDC102A MAZ MTOR MARVELD1 MNAT1 GMNN UROS RCOR3 PSORS1C1 GET3 ACYP1 PPIL1 MTURN ZMAT5 ZBED4 PRKAB1 CDKN2D
RPS20 SLC12A4 DNAJA1 POLGARF INTS14 MRPS35 SLC7A11 GTSE1 TTLL12 HLA-C RFT1 LINC02762 TMEM37 CCSER2 TMEM59 LFNG NELFE NUP188 GTF2E2 SMURF2 GGA1 MIEN1 XPNPEP3 ELOF1 TMBIM1
MIMS1 RAP2B RAN ANLN UBE2A RNF40 FZD2 EMG1 ABHD4 CERCAM PRKAG1 DDAH2 BCAS2 TERF2 SYVN1 NECTIN4 EPC1 S100A2 COL6A1 DSN1 RWDD1 CDK2AP1 C6orf89 PTDSS1 PRKD2
BNIP2 MRPS34 KATNB1 RPS3 KCTD10 PARVB FNTA LMNA CAPN5 ADA UBQLN1 LARS2 GMPPA FMC1-LUC7L2 DYSF HOOK3 IRAK1 ALG3 MAVS PPP5C PRKCA TRIM5 RBBP8 GLYAT MED29
SHARPIN CKAP5 PER3 AOX1 ERBB2 RAD54L NT5C RBM38 ASH2L PPP2R2A LOXL2 SERINC3 TM7SF3 RAB15 IFT20 NUFIP2 MRPS27 UBE2D4 ATP5MF NUDCD1 KDELR3 OGFOD3 MTFR1L DGKD STAG2
GPS2 IFI30 RAP1B TTPAL PLEKHM2 TMEM141 THYN1 RMDN1 FSTL3 CENPV MRPS11 HMGB1 PIGH ERC2 MED20 COPS4 PSMC5 BMP1 B9D1 FAM89B DPM1 COMMD3-BMI1 OGA WDR20 PLSCR3
PLCB3 CYTH1 IDI1 RNF145 VPS35L TUSC3 COG5 LRRC47 SMIM13 COPS7B SNAP47 PARD3 SNN COA7 AQR HUS1 NBR1 CCT7 DDRGK1 PYM1 MCMBP PRXL2B GSTT2 GTF3C1 SBDS
KLHL7 KCTD2 UMPS RPL27A EXO5 FAM120A TOMM70 CDC42BPA ATG10 BIRC5 LAMC2 PLA2G15 PPP2R5D POLRMT RPAP1 POLR3D ZNF544 DEF8 REEP5 MRPL52 RBBP5 RFC5 HYLS1 SLC39A11 ZW10
DYNC1H1 PAFAH1B1 RXRA TOR3A NAE1 VPS33B SKA1 NPRL2 SLC19A1 NSUN2 MRPL38 COX19 ATP5F1A NOL11 SMG6 RPL10L CDK5RAP2 GXYLT2 UPP1 PSMA7 THTPA ACAP1 GNB5 SESN2 GMPPB
DDX23 PIN4 KLC4 CNOT7 CLCC1 SDHA VPS39 NUDT22 RPL35 EIF1AD CHCHD7 TCF12 BROX C5orf22 CFL2 MRPS6 LRIG3 IFI27L1 C19orf12 GAA SNX12 RNF26 ABCB9 UBFD1 PLBD2
NOMO1 PGLS ORC4 MED25 MED27 MMP2 TSSC4 SNX21 BNIP3L TRAP1 PCYT2 RNF24 ASMTL USP24 EPS8L2 STARD3 KIF3C HIF1A ST3GAL2 ASAP1 GATB PDF GALK1 TCFL5 KBTBD2
SPPL3 LGALS3 CLSPN SYF2 CSNK2A2 MCM3 VPS45 SYS1 SCPEP1 PI4K2A TIMM29 WDR3 CLUH GTPBP2 OLFML3 CSNK1G2 UXT TRAM1 UPF1 ARL6IP5 DPYSL4 GGNBP2 SEPTIN8 AP1G1 ANKLE2
HEXD PNRC2 CDC25C MYCBP RBM15B RPL41 COQ10A ELFN1 OSGEP CYTH2 CLIC4 RPL17-C18orf32 SLC12A5 GMDS RNASE12 HNRNPUL2 MAGED2 ALAS1 GLI4 RNF167 MXRA7 FLYWCH2 NUDT21 PRKCZ WDR55
CTNND1 PROCR C1QTNF2 WLS STK24 SQLE MGRN1 N4BP1 SSBP4 CRIPT NCBP2 AMZ2 KLHL42 PPP6R1 FAF1 DOCK6 SDHAF1 MANBA TELO2 TMEM254 MAPK8 LDHD CHCHD3 SLC39A3 COL4A1
CBX6 HSPA4 ABHD14A-ACY1 ZNF3 RSAD1 GSN NCLN NUPR1 SURF2 MPDU1 TCOF1 OSBP ATXN7L3 MPHOSPH6 PTP4A2 GABARAPL1 ARFGAP2 FOXF2 MAN1B1 LSM3 PLAGL2 TSLIG3C SYTL3 SUN1 SMG5
EIF4G1 CDC27 KLC1 MRPL32 IFT38 LAMC1 KCNJ3 MAP4K2 VPS11 ESPL1 FSD1 ATP6V1H RPS16 TSC22D1 YWHAE MED4 CLDND1 C11orf58 METTL9 SAMD1 TBL3 TGFB1 KLHL12 RABGGTA ZFP64
IFITM2 TTI1 KHDRBS3 FCGRT MRPL3 ILF2 HPCAL1 UBTD1 IMPA2 MSX1 NAB2 RNF11 USP28 CPSF7 FAM241B GNAI3 NDUFAF8 PCDHGA1 SSH3 FANCD2 SDHD SIPA1L1 PSMD2 PPP2R1A LPCAT1
TMEM126B XRCC1 DNAJA2 TKFC RPS27L HENMT1 PPP1R9B CCDC32 KIF20B DECR2 PHLDB2 BRI3BP EDC4 GNPTAB PUSL1 MAGOHB ECE1 VTA1 OIP5 METTL2A PCK2 WRAP53 IL32 OSBPL10 METTL3
TFG GPX8 BEX2 PRICKLE2 HINFP BCL9L SLC48A1 SP100 USP9X UBE2E1 EIF6 ZKSCAN5 SNF8 ARMC7 ATAD2 UBXN2A XPNPEP1 ZNF579 YEATS2 ARHGAP10 NOP58 TFE3 ENTR1 SLC43A3 NINJ1
ATAT1 WBP1L PITHD1 LAMTOR4 ATAD3A FBH1 ZNF404 TBCCD1 PRMT2IP TMX1 CHMP2A UQCC2 FBXL18 TMSB4X SHB WDR76 CHST3 CTSH LZIC CEP89 SMIM26 UBE2L6 GABARAP TRIP12 HDLBP
RAB13 ATAD3B NCAPH STK16 ZNF16 PROC MFSD12 PPFIA1 SNX3 STX18 ARHGEF1 TIMM8A POLR2B NDUFS5 DCAF11 B3GAT3 RNF25 MAGEA8 IPO13 LMAN1 ADGRG1 RAP1GDS1 VMA22 DNAJB11 CCT3
CENPS-CORT RPS3A TRPT1 TPRA1 FARP1 OSMR NR1H2 SMC1A NSD3 REXO4 SRSF6 EIF2B3 COLGALT1 JKAMP CCDC97 UQCC1 AACS ARRB2 FAHD1 FANCI NFKBIB TMEM45A CCNK CTXN1 ODF2
MBTPS1 SARS2 RABEP1 SRXN1 MAPK6 TULP3 NCSTN OGDH DUSP28 TCTN3 PPP2R1B TGFBI TM2D2 TSR2 LGMN SHKBP1 TUBGCP4 SRF CHCHD2 NR1D1 TUSC1 G6PC3 DOHH RHOG PPP2R5C
SYNJ2BP-COX16 STX16 COX11 HES6 C17orf58 NCALD SLC50A1 MOGAT2 APBA3 MLXIP ZNF451 TBC1D13 SLC2A3 EPB41L5 TMEM238 ABHD15 DPM2 RPF1 TOMM22 AKT2 PDHA1 PSPC1 PIP4P1 CTR9 DUSP12
LTV1 ASPH MRPL57 PPP4C C19orf25 DCD YY1AP1 CTBP2 FXN PLPP4 CMPK1 SNX9 PIGU UCK1 MRPS18A SKI SNRPA ZNF7 BTG3 SYTL1 EED C1orf35 ALDH3B1 VRK3 NUDCD3
PDS5A RCC2 ZFYVE27 BMPR2 DESI2 BRD9 NSMCE3 HOOK2 MAP3K13 ABCD3 TPR SYT12 CENPB UQCRH SMCHD1 WWC3 NAGLU DIAPH1 NAP1L1 HDAC11 BTF3L4 GRPEL1 HNRNPH3 TSLIG3B DDIT3
TEFM NSDHL PEX39 EPHB2 CARM1 NDUFA7 KLHDC2 DCXR XRCC6 RANGAP1 SPINDOC GNL3 RPL28 PXDC1 GEMIN7 TNS1 TATDN2 RECQL5 RPS28 NKAPD1 RGL2 RPS6KB1 CDS2 SLC1A4 CENPH
YBX1 WAC USP47 ITGA7 ETF1 PPP4R3A GATAD2A TCF15 RPS19BP1 ARHGEF11 PHACTR4 ANXA2 DPH5 TSC22D4 USP22 TUBGCP3 SMARCB1 CEP57 CENPT TMEM242 NOTCH3 TMEM33 NOL10 ACTR5 UBLCP1
CDH2 OCEL1 C5orf15 INTS5 RIOX2 DERA NCOA1 DAB2 DELE1 HAUS2 ARSA HAGH C4orf46 SRPX PTPN14 UBA1 MFAP3L TAFA5 CXXC1 TUBA4A IPO7 ZNF133 SC5D AGPS IFFO2
TMEM127 MCF2L SPEG EFCAB14 AP2A2 ZFP91 ZNF787 RBBP7 WNK1 TK1 RSRC2 TBC1D25 PHF1 CCDC34 USP32 SNRNP27 PAFAH1B3 EIF1B SLC35A2 PSEN1 SSBP2 TUBG1 METAP1 METTL23 PPM1N
ASRGL1 KIF2A MXI1 TMEM41A NEURL1B CISD2 SRSF3 RARA ELOB COPS9 SEC61G IARS2 ATF6 RAB11FIP5 SUGCT LEMD2 BAG3 RASGRF1 HSPH1 NOTCH2NLC SEMA3B DHRSX RFC4 MSI2 TBC1D20
QSER1 EIF2D GPC4 CSTF2 EEF1A2 UBE2M DDTL SRP19 FANCC FYTTD1 TFDP2 MCRIP2 MYO9B IRGQ CAPN2 ZKSCAN2 NCDN ANKRD13D EML4 ZBTB17 MYADM SMARCC1 RPS10 FGF1 M6PR
CPSF6 ACAD9 TBC1D5 SRSF8 SEC14L2 PPP6R2 PRR5L HINT1 DIDO1 POLR3E COPB2 ABITRAM RHOA LMO4 DDX42 ARFGEF2 RAB22A RRP9 GPR108 ASB8 ITSN1 TMEM106B DTNBP1 CTNNAL1 CTU2
HMGCR MPP2 EFNA4 LMAN2 THG1L TMEM50B FLNC PBRM1 CHST14 DNAJC25-GNG10 PHF10 INO80E DNMBP UGGT1 GTF2H5 FAM234A PDCD10 NLGN2 U2SURP SPACA6 WTAP COX7A2 FDX2 HECTD3 RPL7L1
ATE1 DCAF13 PMEPA1 ZNF568 CCNJL PLEKHG2 TENT5B MSL3 TTYH3 MED22 NDUFB2 IVNS1ABP ARF5 KRT15 PON2 HOXC11 IFT57 PML OGG1 PPP2R5E SNAPC5 COX7C SMIM3 MUC12 PLXNA3
IQSEC2 TAF15 DERPC CABIN1 METTL4 PFDN6 NPM1 QSOX2 THEM4 VIRMA CCND2 SRPK1 SF3B1 BCL7A HSPB8 STK32C KNOP1 PANK4 BORCS7 ZSCAN2 JMJD4 PUM2 KPNA1 SRSF10 ALG1
ZNF627 PNPLA2 SH3BGRL SERF1A ZRANB1 NIPSNAP2 C1orf216 PCLAF C1GALT1 RBM17 PIDD1 SLAIN2 UHMK1 RHEB STK11IP TMEM184B NOB1 VASN KPNA4 NTAN1 ANAPC13 RTF2 VRK2 SQSTM1 RPLP0
CEP55 SPRED2 OGFRL1 DUS3L TOLLIP PRAG1 PLEKHB2 RCCD1 TIA1 METAP1D PRRC1 CEP70 TP53BP1 RSU1 SNTA1 PRXL2C COX6A1 ENTPD6 MEAK7 NACC2 RLIM RPL27 CRELD1 KRT7 ARL2BP
MYCBP2 EDF1 KIAA2013 PRPF3 TOP2B PSMB5 REEP2 TESK1 TIAM2 URB1 UACA WHR1 BICD2 WDR62 MRE11 KIFC2 ZNF480 DCP1A EHD2 RANBP9 KDM5A PLEKHO2 NCOA3 NOP56 B3GALT6
CDR2L MRM3 GPR39 RAB11FIP4 EIF3J NHSL2 KREMEN2 NOL3 SLC16A1 SH3KBP1 IDH3A TK2 SNX18 SEZ6L2 RGS10 RHOQ MCAT NRSN2 ZFR BCL2L13 FUBP1 GGA2 MGMT PRPF40A PCNX1
GNG12 CNOT11 EXOSC3 UQCRQ FCHSD2 SMYD5 SLC27A5 VEZT CD276 OSBPL2 COPB1 CCNA2 GNAQ NOL6 DDX51 SLC7A6OS STAM SLC25A17 MYDGF B4GALNT4 TMEM177 TMEM9 FES GLT8D1 LAMB3
SCOC PSMB9 NAA38 PSMC3IP CTDSP1 SLC27A1 SNX7 EBNA1BP2 TSLIG1 MAGEB2 MCM3AP BCL10 HSPA1A NAPRT UNC50 PMAIP1 CCDC6 MED12 HMBS ZSCAN18 TM9SF2 KHNYN GOLGA7 SRSF9 COA6
PPM1M TAOK2 INPP4A MACF1 FBXO44 FAM120C P4HA2 PPM1A CCDC88B TRUB2 NFKB2 KCTD9 PARP4 ZNF394 UNG DTX2 SENP5 BMP5 CCDC22 RTN4R GRB10 PKN3 RAB6B SPSB1 PBDC1
SOD2 PAGE2B WIPF2 PTGFRN ERGIC2 SF3B6 STARD4 MED30 MEX3A PATL1 DPYSL2 PDCL HS1BP3 CNBD2 NUP54 SNRPC TSLIG3A SLC25A28 DYNC1I2 METTL1 EMB AGO1 IVD DUSP7 GUSB
FAM120AOS TM9SF4 MIDN CMTM6 AKAP8L UCKL1 SYNJ2BP TTYH1 SNRNP48 SEL1L3 GSDME FTH1 CXXC5 FLYWCH1 WSB1 BMERB1 KCNH8 RAB11FIP1 ZNF445 RGS19 CNOT8 PYCR3 ORAI1 RIPK2 BTN2A1
MAGEA6 UBOX5 NPR2 RAPGEF6 B4GALT7 YPEL5 TMEM43 JPT1 EPDR1 MAP3K12 MLLT1 NES PPP2R2D CEP85 TACC1 SAP30L SYCP2 HS6ST1 MLXIPL CMTM8 C8orf88 WDR70 MISP HAT1 MYOM2
EDIL3 MTDH CADM1 TCTA PGAM4 SLC29A4 RBMXL1 RRAD CTNNBIP1 FBXO42 RPUSD2 GRN ANKHD1 FOXK1 AK8 SPACA9 RPS17 TRIM32 CHURC1 PPOX TBPL1 C1orf52 STYX DMAC1 CAP1
KLHL25 EXOSC10 ZDHHC18 ZNF768 P4HTM BBS2 ZNF384 TSPYL2 TANC2 ARPIN-AP3S2 NOVA1 BRD8 FUT8 TMEM186 LETMD1 ATG2A EIF3B LRPPRC PRCP C5orf24 STAT1 SLITRK5 NSF RCAN3 PPP1CB
PDE4A ZFYVE21 XRRA1 EPHX1 SPTLC1 COPS2 ZMIZ1 IER2 LDHB ABHD10 DOK4 CATSPER1 NPHP4 SEPHS2 SRBD1 NMNAT1 RIN2 KDELR2 TBC1D10B MSH6 FURIN WWC2 PEX14 ADCY8 KIF1C
LAYN GALNT14 INAFM1 RPL5 CWC27 DYNLT3 RAB27A SORBS3 UBAC2 HERPUD2 KRI1 CCDC74B NDUFA11 NACC1 DYNC1LI2 APP ALYREF EIF5B SYCE1L BAK1 DRC10 YJU2 PPP4R3B MAN2B1 FAM53C
ECHDC1 PVR ZDHHC24 MKRN2 LRPAP1 MPHOSPH10 GSTM3 STRADA LANCL1 FKBP15 AP3S2 HMGN4 OTULINL CRADD HSDL1 KLF6 MECP2 COMMD2 CNOT2 RAD21 GREM1 PCBP1 HOXD8 EHD1 PIGQ
ABHD2 MLH3 PLEKHG4 MRRF UBASH3B MZT2B PABPC1L TMEM87B TIMELESS RRAGC RBMX2 CSE1L NSG1 RCL1 UBIAD1 FZR1 GALNT10 ZNF268 BFAR TBP RIOX1 TMEM200C MTHFD2 TMEM161A KBTBD4
RRAS2 EIF4ENIF1 SDK1 PITX1 TMEM243 EIF2S1 NARS2 PBXIP1 CYB5R1 S100A10 KIF11 PARN ETV4 STX8 EDEM1 CDH13 KMT5B NGDN CLN6 APH1B PLAC9 BRIX1 RPRD1B DXO SNAPC2
DHDDS KAT7 L3MBTL2 NIP7 PGM2 ZNF227 ANP32E ATXN3 THUMPD2 MN1 SUGT1 SIGIRR CTSZ ALKBH3 NDUFV2 LSG1 EXOC4 CUL7 MAU2 KHK DHX37 FDX1 PLAC8 NME7 PYGO2
AMPH NDUFB5 NOP2 SLC27A4 MTO1 SRC TTC9C RRBP1 SUMF1 STAU2 BTG2 HDAC8

Link: https://pubchem.ncbi.nlm.nih.gov/compound/6834
